Gene list: CPC005 MCF7 6H-calyculin a-10.0
Species: Homo sapiens
Database: Enrichr library LINCS L1000 Chem Pert
Set type: genes differentially expressed after treatment with a drug or compound
Resource: https://clue.io/

Up-regulated or higher (66):
ALG12, ALOX5AP, APEH, APOOL, ARL6IP4, ATP2A3, ATP2B3, AURKA, AVEN, BAZ2A, BBX, C11orf71, CACNG4, CACNG5, CAMK2B, CARMIL1, CCDC59, CCR9, CD40, CDC14A, CHST2, COPZ2, CPEB3, CST6, DNAJC6,
DOCK9, EDA, FBXO11, FZD1, GARRE1, GLP2R, GPR107, GTF2E2, HEMK1, HOMER2, IDH2, IGHM, ITGB6, LAP3, MARK1, MMP1, MTMR2, NPEPL1, NPTN, NRCAM, NRTN, NUP85, OSGIN1, PKLR, POU5F1P4,
PRCP, PTGDR, PTPRF, PWP1, RASGRF1, REEP5, REG1CP, RPA1, RREB1, SRSF11, TCF12, TMEM8B, USP22, WNT7A, WSB2, ZWINT

Down-regulated or lower (39):
- AKR1C3 (aldo-keto reductase family 1 member C3)
- ANKRD36BP2 (ankyrin repeat domain 36B pseudogene 2)
- ASS1 (argininosuccinate synthase 1)
- ATP2B2 (ATPase plasma membrane Ca2+ transporting 2)
- B9D1 (B9 domain containing 1)
- CELSR3 (cadherin EGF LAG seven-pass G-type receptor 3)
- CEP170 (centrosomal protein 170)
- CHEK1 (checkpoint kinase 1)
- CHTOP (chromatin target of PRMT1)
- CMKLR1 (chemerin chemokine-like receptor 1)
- COIL (coilin)
- DHX29 (DExH-box helicase 29)
- EBLN2 (endogenous Bornavirus like nucleoprotein 2)
- EPHA3 (EPH receptor A3)
- ERG28 (ergosterol biosynthesis 28 homolog)
- ESRRA (estrogen related receptor alpha)
- EXOC2 (exocyst complex component 2)
- FGF18 (fibroblast growth factor 18)
- FLJ11292
- HUS1 (HUS1 checkpoint clamp component)
- KIAA0753 (KIAA0753)
- LHCGR (luteinizing hormone/choriogonadotropin receptor)
- LLPH (LLP homolog, long-term synaptic facilitation factor)
- LSR (lipolysis stimulated lipoprotein receptor)
- MAP4K4 (mitogen-activated protein kinase kinase kinase kinase 4)
- MAPK13 (mitogen-activated protein kinase 13)
- NFIB (nuclear factor I B)
- P4HA2 (prolyl 4-hydroxylase subunit alpha 2)
- RAI14 (retinoic acid induced 14)
- RAP1GDS1 (Rap1 GTPase-GDP dissociation stimulator 1)
- RPS6 (ribosomal protein S6)
- SESN1 (sestrin 1)
- STUB1 (STIP1 homology and U-box containing protein 1)
- TMEM268 (transmembrane protein 268)
- TOR1A (torsin family 1 member A)
- TRPM3 (transient receptor potential cation channel subfamily M member 3)
- TSPAN3 (tetraspanin 3)
- TSPAN6 (tetraspanin 6)
- UBE2J1 (ubiquitin conjugating enzyme E2 J1)
